Striatum RNA M23 Module (Darkturquoise) PMID26900923
Mus musculus, Enrichr library HDSigDB Mouse 2021

Study: PMID:26900923
Set type: gene signatures collected for Huntington's disease research
Resource: https://www.hdinhd.org/

Genes (170):
Aasdhppt, Abracl, Actr2, Akirin1, Akirin2, Ap3s1, Api5, Arf1, Arl6ip5, Arl8a, Armc1, Arpc3, Arpc4, Atg3, Atp6v1d, Atp6v1e1, Atp6v1h, B4galt4, Becn1, Brix1, Btbd1, Bud31, C1galt1c1, Capza2, Capzb,
Ccnh, Chac2, Clns1a, Cops8, Ctnnbl1, Cyb5r4, Cyrib, Dcun1d1, Dcun1d5, Dnaja2, Dnaja3, Dtd1, Dtwd1, Ecd, Eef1akmt1, Eif1, Eif2s1, Eif4e, Eif5b, Eloc, Emg1, Ensa, Esd, Fam133b, Fam98b,
Fkbp1a, Frg1, Fut8, Gabarapl1, Golt1b, Grb2, Gskip, Hat1, Hmox2, Hnrnpa2b1, Hnrnpab, Hnrnpk, Hspe1-rs1, Ifrd1, Immp1l, Inip, Ints12, Kat8, Kcmf1, Khdrbs1, Lactb, Llph, Lsm1, Lysmd2, M6pr,
Magohb, Marchf5, Med6, Med7, Micu1, Mrpl15, Mrpl3, Mrpl32, Mrpl44, Mrpl47, Mrpl50, Mrps14, Mrps17, Mrps2, Mrps30, Mrps31, Mtpap, Mzt1, Nifk, Nmd3, Nrsn1, Pak1ip1, Pcbp2, Pdcl3, Pfdn6,
Pigf, Plgrkt, Plrg1, Pmpcb, Pno1, Polr1h, Ppme1, Ppp1r11, Ppp1r8, Ppp2ca, Ppp2r2d, Ppp3cb, Pqbp1, Prpf38a, Psmc2, Psmd14, Psmd6, Psme3ip1, Psmg2, Rab10, Rab14, Rab28, Rab5if, Rala, Ramacl,
Rexo2, Rpe, Rpn2, Rsl24d1, Sec22b, Sf3a3, Sfr1, Slc71a2, Smim10l1, Smim7, Smndc1, Snrpd1, Snu13, Snx3, Spcs2, Ssb, Sub1, Sumo1, Supt7l, Syngr3, Taf9, Tank, Thumpd3, Timm17a, Timmdc1,
Tmem126a, Tmem185b, Tmem70, Tram1l1, Tspan13, Tusc2, Txndc9, Ube2a, Ube2b, Ube2d3, Ube2f, Ubl7, Uchl3, Utp23, Utp3, Vamp2, Vps29, Vps50, Yipf5, Zcchc10
